Organism: Homo sapiens
Source: Enrichr library LINCS L1000 Chem Pert
Set type: genes differentially expressed after treatment with a drug or compound
Resource: https://clue.io/

Up-regulated or higher (45):
- MRPL24 (mitochondrial ribosomal protein L24)
- CNTNAP2 (contactin associated protein 2)
- CEND1 (cell cycle exit and neuronal differentiation 1)
- ALPK1 (alpha kinase 1)
- PHGDH (phosphoglycerate dehydrogenase)
- ANKRD26 (ankyrin repeat domain 26)
- PYY (peptide YY)
- TANC2 (tetratricopeptide repeat, ankyrin repeat and coiled-coil containing 2)
- CDC14A (cell division cycle 14A)
- ALDH6A1 (aldehyde dehydrogenase 6 family member A1)
- EI24 (EI24 autophagy associated transmembrane protein)
- C1orf54 (chromosome 1 open reading frame 54)
- CGA (glycoprotein hormones, alpha polypeptide)
- IGHM (immunoglobulin heavy constant mu)
- BCL7C (BAF chromatin remodeling complex subunit BCL7C)
- TJAP1 (tight junction associated protein 1)
- TMEM97 (transmembrane protein 97)
- IDUA (alpha-L-iduronidase)
- LONP2 (lon peptidase 2, peroxisomal)
- GINS3 (GINS complex subunit 3)
- ADD3 (adducin 3)
- CCND2 (cyclin D2)
- ATP2A3 (ATPase sarcoplasmic/endoplasmic reticulum Ca2+ transporting 3)
- NR0B1 (nuclear receptor subfamily 0 group B member 1)
- GYS1 (glycogen synthase 1)
- APOE (apolipoprotein E)
- PRR14L (proline rich 14 like)
- CPLX2 (complexin 2)
- NPAS1 (neuronal PAS domain protein 1)
- NR0B2 (nuclear receptor subfamily 0 group B member 2)
- GOLGA1 (golgin A1)
- RECK (reversion inducing cysteine rich protein with kazal motifs)
- HSPH1 (heat shock protein family H (Hsp110) member 1)
- WASHC3 (WASH complex subunit 3)
- OGT (O-linked N-acetylglucosamine (GlcNAc) transferase)
- ODR4 (odr-4 GPCR localization factor homolog)
- DICER1 (dicer 1, ribonuclease III)
- TCP11L1 (t-complex 11 like 1)
- PROM1 (prominin 1)
- ZNF83 (zinc finger protein 83)
- ADH5 (alcohol dehydrogenase 5 (class III), chi polypeptide)
- APOA1 (apolipoprotein A1)
- KIF3B (kinesin family member 3B)
- TALDO1 (transaldolase 1)
- DPYSL3 (dihydropyrimidinase like 3)

Down-regulated or lower (26):
BATF FKBP4 ASAP2 AKT1 IL1R1 NRAS AKR1C1 HTATSF1 SMNDC1 CDC40 CDKN2D TRIM2 CHI3L1 P4HTM ARHGAP28 IFNA2 HNRNPH3 CD84 MRPL19 KIF2C AMH SH3BP5 FAM50A BPESC1 ATF1
SPEN

Gene list: CPC013 PC3 6H-s1107-10.0
